YL-58
Homo sapiens, Enrichr library LINCS L1000 Chem Pert Consensus Sigs

Set type: genes differentially expressed after treatment with a drug or compound
Resource: https://maayanlab.cloud/sigcom-lincs/#/Download

Up-regulated or higher (250):
A2M, ABAT, ACTG2, ADGRF5, ADGRG2, AEBP1, AGR2, AGT, AKR7A2, AKR7A3, ALDH1A3, ALDH7A1, ALG5, AMPD3, AOC1, AP1M2, AP2M1, ASPN, ASS1, ATP8A1, AURKB, AVL9, BAD, BEX3, BEX4,
BGN, BHLHE41, BNC2, BTG2, C1QA, C1QB, C1R, C1S, C3, CA2, CADM1, CALB1, CALCA, CAMK2N1, CANT1, CCNA1, CCNB1, CD163, CD93, CD99, CDH6, CDK6, CDR2L, CERK, CFB,
CFH, CFI, CHAC1, CHCHD7, CHEK1, CHI3L1, CHL1, CHN2, CILP, CKLF, CLCA1, CLEC2B, CLIC5, CNDP2, COL14A1, COL18A1, COL3A1, COMP, CPE, CTDSPL, DACH1, DACT1, DFFB, DHRS3, DOK5,
DPP4, DPYSL3, E2F3, ECI2, ECPAS, EGR2, EGR3, EIF1AY, EPB41L4B, EPCAM, EPHA4, EPHB2, ESRP1, ESRP2, F13A1, F3, FCGBP, FILIP1L, FIS1, FKBP10, FNBP1, FRZB, FUT8, G0S2, GAL,
GALNT12, GALNT3, GGH, GLG1, HIGD1A, HLA-DMB, HLA-DQA1, HMBS, HOXA10, HOXC10, HOXC6, HOXD1, HSD11B2, ID1, IFRD2, IGF1, IQCE, ITGB1BP1, IVD, KCNJ2, KDM5D, KLF5, KLHL21, KLK10, KLK8,
LAPTM4B, LCN2, LEFTY1, LRRC15, LSM5, LY96, MAN2A1, MECOM, MGLL, MLXIP, MS4A4A, MSLN, MUC16, MUC4, MXRA5, MYH10, MYH11, MYOF, NACC2, NBL1, NEDD4L, NEFH, NFATC3, NID1, NID2,
NLGN4X, NMU, NOTCH1, NPM3, NPR1, NR2F1, NR2F2, NR4A2, OLFML2B, OSBPL3, OTULINL, PAEP, PAICS, PCCB, PCP4, PCSK1, PDE1A, PDZD2, PER3, PFDN4, PLA2G2A, PLN, PLS3, PLSCR3, PLTP,
PPARG, PPP3CA, PRDX2, PRKX, PSMC3, PSMD2, PTCH1, PTGER4, PTK6, PTPRN2, RAB20, RAB25, RAB40B, RARRES2, REC8, RGS1, RHOBTB3, RPS4Y1, RPS6KA2, RTN1, RUNX1, RXRA, SCG5, SCNN1A, SEC16A,
SEL1L3, SENP6, SERPINA1, SFRP4, SFTPA2, SIM2, SLC12A7, SLC12A8, SLC34A2, SLC35F2, SLC39A8, SLC4A4, SLC7A8, SNAI2, SNX13, SNX7, SOHLH2, SORD, SORL1, SPINK4, SPOCK2, SPON1, SPON2, SRI, SST,
ST14, TBC1D16, TCF21, TCIM, TCTN1, TFPI2, THBS2, TM9SF3, TMEM176A, TMEM176B, TMPRSS4, TPBG, TRAPPC2L, TSPAN1, TSPAN8, TXNDC9, UGT2B17, USP13, VSIG4, VWA5A, VWF, WFDC2, WT1, XK, ZFAND1

Down-regulated or lower (245):
CDH2, ARL6IP5, IER5, PLCB1, CHN1, KRT15, PLPP3, ST3GAL5, XAF1, CAV2, EIF2S3, MBOAT7, SCG3, PNRC1, TRIB3, PERP, GLUD1, ZNF586, KRT5, PDLIM4, LTF, IGFBP1, KRT6A, CRCT1, IFI6,
CSRP1, MKNK1, TFEC, ADA, ARF3, SPRR1B, FHL1, BEX1, AKR1C1, YPEL5, CALML3, HSPA6, DIO2, RND3, GLA, CEACAM6, STC2, APOD, SLC39A14, MS4A1, PHKA1, VEGFC, PKP1, AKR1C2, PRAME,
G3BP1, TCF7, HPCAL1, FGG, EMP3, KRT81, PAX5, SRC, DMD, SHISAL1, DNAJB4, RHOB, DHRS2, SOX10, LRP4, KRT6B, OAT, KRT14, LY6E, TXNL4B, KRT7, PTX3, ACLY, SPRR1A, HMGCS1,
GLUL, CD52, IKZF1, RCAN1, SCGB2A2, CHORDC1, DIO1, CD200, TPD52L1, IFRD1, PPP1R3C, ZNF331, EYA2, FADS1, TXNIP, NPIPA1, SLC1A1, BCAT1, SLC26A2, ANPEP, G6PD, JUND, CD69, NQO1, LY6D,
PNMA2, SPTBN1, SLC47A1, SERPINB2, MAB21L1, PLAT, GRN, RTN2, TMEM123, MAMLD1, IL1RN, HILPDA, CLCA2, RHOH, SPRR3, DNAJB1, TCTA, STUB1, PPA1, MSMO1, MT1X, TMEM131L, MYBPC1, TM4SF1, RHCG,
VLDLR, UGT2A3, SERPINB9, HPGD, CORO1C, CYP1B1, IDI1, PROM1, CBLB, DNAJA3, BCL2A1, TSPAN7, SLPI, SMIM7, NAMPT, KLF2, PNKP, ADD3, TGFBR3, SNCA, AZGP1, PANK3, LDHB, KCNN4, PRSS12,
OPN3, SERHL2, MAGEA3, CRABP2, PGAM1, JUN, SFN, CSRP2, S100A7, HDDC2, PLCB4, SCGB1D2, PI3, VASP, GJA1, KMO, IL7R, TNNT1, DCT, TBX3, SUZ12, MGAM, HNRNPH1, S100A9, ZNF580,
CSTA, STX1A, AKT3, CLIC4, ZNF91, SPIB, TLE1, FABP6, TUBA1A, P2RX5, APOBEC3A, DSP, MAGEA6, MXI1, RBCK1, DMPK, COX6A1, SDCBP, MREG, RAPGEF4, ENPP2, EREG, NEK7, PMP22, CLU,
DDIT4, PIP, ATP1B3, TRMT11, PIK3CA, RHOT1, MSX1, ISG20, SQSTM1, CAV1, S100A12, SLC5A6, EFHD1, APMAP, TUFT1, BTG1, MTCL1, TCL1A, CHST7, RBM6, MAGEA1, AKR1C3, PDE8B, CXCL13, GABRP,
KRT13, SPRR2B, GABRA5, S100A8, AKAP7, CD9, NR2F6, SRGN, CNN3, DDIT3, SWAP70, NTS, CHPT1, BAALC, FABP7, VEGFA, CXCL5, HSPA1A, LYPD3, REV3L
